# MS4A12

Organism: Homo sapiens
Source: Harmonizome dataset LINCS L1000 CMAP CRISPR Knockout Consensus Signatures
Set type: gene perturbation
Association: gene-gene associations by differential expression of gene A following perturbation of gene B
Measurement: gene expression by L1000 assay

Increased expression (249):
COMP, NID2, RRAGA, LRRC15, CD9, FIS1, COL11A1, TOB1, TPSAB1, TCN1, INHBA, CRISPLD2, SFRP4, AEBP1, EFNB2, HSPA2, HTRA1, TNFAIP6, GAS1, KANK1, COL10A1, ZBTB18, NOTCH2NLA, DEGS1, CTSK,
PTPRD, CLGN, CKS2, NNMT, TYMS, LXN, CSGALNACT1, THBS1, SPON2, COL16A1, MYO6, ASPN, CXCL8, TIMM22, HOXC6, SEPTIN11, EVI2A, IGFBP1, BHLHE41, CILP, DSP, GAS6, LEF1, SLC1A1, PLAAT3,
GREM1, COL5A1, NAV3, VTCN1, APOD, ANKRD11, AREG, CLC, RGS1, CEL, IL7R, C1QTNF3, PIP, LCN2, HIP1R, MICAL2, ACSL1, BTK, NOTCH1, ALDH8A1, GADD45A, SYNE1, NOTCH2, TGFB3, MAPKBP1,
GPX2, PLXNC1, G0S2, COL18A1, PILRB, SIGLEC15, SCGB2A2, CTBP2, PRG2, PLEC, FST, COL5A2, CHAC1, GLA, AK1, CYFIP2, RCAN1, DEFA4, VCAM1, SPINT2, NVL, AOC1, VCAN, CTSD, GJA1,
MBL2, SULF1, MYB, PIEZO1, RTN3, PLK2, DKFZP586I1420, JPT2, TCL1A, BCL2A1, FXYD2, DOCK9, LRP8, NBPF10, PAN2, BPI, CCN2, ZBTB20, PDGFRL, APMAP, GPER1, ZNF721, ELOVL5, GPR137B, UCHL1,
CEMIP2, ANGPTL2, CYBA, SGK1, P4HA1, SAR1A, S100A12, MTCL1, XYLT1, TMEM87A, SLC38A1, JUP, TENT5C, BMP4, DNAJB14, LTBP2, CPA3, RPS27L, IER5, PTK2B, SYNE3, KRAS, SCUBE2, CSF2RB, BTG1,
MAP7, FPR1, CEACAM8, PLCL2, CLCN7, PDZD8, FTH1, TRAF3, BGN, TSPO, IFI6, ZSCAN18, HOXC10, OGFRL1, NPC2, ZNF331, ZNF160, CTSZ, FBLN2, BRD2, ICAM2, RCAN3, THBS4, CNP, ZCCHC24,
IL16, WSB1, CST7, SYNE2, LAMP5, BBX, ARG1, SLC3A2, SH3TC1, NUSAP1, METRN, PRPF4, YBX3, DDAH1, ELN, SUSD6, ENPP1, ACSM3, RAP2B, LSM5, ICA1, ECM2, LRPAP1, KLK6, MAPT,
PDHX, ATP8B1, KIF5B, PTP4A2, PPP3CA, MYLK, PYCARD, TBC1D16, NOSIP, IRF7, NR4A2, BICC1, LGALS4, SPP1, MCUR1, APOLD1, TARDBP, CDKN1B, PRRX2, CHST15, ABCC4, ALOX5, ECI2, LRCH4, SNF8,
SLC31A2, HERC2, KLF10, TRRAP, FKBP9, ARHGAP29, BANK1, SNX19, SAMSN1, EVA1B, E2F3, VPS13C, GALNT1, AHNAK, STEAP1, DIP2C, IKZF1, DACT1, SLC3A1, GFPT2, CDH17, GMPR, GNG11, EIF6

Decreased expression (249):
SPRED2 SSBP2 GNAS RNF167 SELENOP A2M AQP3 DPYD FGF13 AKAP8 TAGLN2 BEX1 DNAJA3 FHL1 CSRP3 AKR1B10 HOPX HS2ST1 XPO7 COL4A6 ACTB CADM1 TPM4 PCSK1 PAK1
GPC3 PITX1 MEN1 HNMT FABP7 PEA15 ID1 EDN3 DMD UQCRC2 ALDH1A2 COG7 CARHSP1 PRDX2 ADGRL2 CES1 ASAP1 TGFBI PDE2A NIBAN1 IFI16 PBX1 FGG KRT7 GABRP
DENND1B MSX1 CTSC CLCA4 MT1F RFTN1 TOX GSTT1 CX3CL1 TFPI SNX7 AURKB GANAB LAMP3 GAP43 CSTA CHGB DLK1 HACD3 GRIA2 SRSF1 CNTN1 CEACAM5 MKNK2 PTPRZ1
SLC6A14 APLP2 MEIS2 VPS72 DHRS9 SPINK5 NFASC DMBT1 PPL CALR CRABP1 TRIP10 CLCA2 CAPZB SPTSSA MGP ID3 MSMO1 CPE PLCB1 FABP5 PRMT1 LCP1 LOC730101 SEZ6L2
ARID4A ATG5 CASP8 TRMT2B NES UGP2 TNNC1 BCL6 FMO2 DES RET TACSTD2 TIMP1 PAFAH1B1 LDB2 IL32 TPX2 MMP2 MT1E SLC16A1 HYAL1 SLCO2A1 S100A14 ARHGEF3 GSTA1
IGFBP5 ZDHHC6 MAOA MOCS2 ACTA1 HEY1 MDH1 ELL2 NPM1 SRC SUB1 REEP1 NID1 SDC2 CEP15 KRT13 SPRR3 DUOX1 RNF125 SLC22A4 CD200 RHOA GABRE MAP3K7CL STXBP2
RPN2 GALNT6 SCAMP1 DAZAP2 PFN1 WDR7 GSTP1 SEL1L3 GLUL EEF1A2 SNRPB BCAT1 GPD1L SCG5 C7 TCEAL9 MOXD1 IFI27 TMED9 FKBP1B CNR1 CHEK1 GASK1B GPM6B MUC5B
TUSC3 POLDIP2 ITGAL SPRR1B TAF9B SNAP25 ANG RAD23B EHBP1 EML4 SLPI RPRD1A STMN2 SCNN1A LGALS13 PDZD2 HCRT MT1G SH3GLB1 LUM MPZL2 COL4A5 MSMB CCNB1IP1 ALCAM
CAPNS1 DENND2B MEIS1 SRGN PCLO B3GALNT1 PLIN3 CDC20 RPS6KA2 KCTD14 SLC6A15 EIF2S3 CEACAM1 RPS6KA1 ABLIM1 COPA S100A8 OSMR INAVA C1RL BDH2 FOXG1 LIMA1 CD320 MTMR11
FXYD3 ACOX2 ORM1 POPDC3 BCAR3 PLA2G2A PCDH8 TNS1 BSG MAL OLFM1 ACTG2 RMND1 ENPP2 DUOX2 PPP2R2B MAN1C1 PTPRN2 CNOT8 KPNA4 NRGN PLEK2 ADAMTSL3 TANK

Link: https://ncbi.nlm.nih.gov/gene/54860
